Organism: Homo sapiens
Source: Enrichr library Disease Perturbations from GEO
Set type: genes differentially expressed in disease samples or models against controls
Resource: http://www.ncbi.nlm.nih.gov/geo/

Up-regulated or higher (303):
A2M, ADAMDEC1, AHCY, AKR1B1, ALDH2, ALOX5AP, ANXA1, ANXA8, APOC1, APOE, AQP9, ASAH1, ASPN, ATP1B3, ATP5F1B, ATP5F1C, ATP5MC3, ATP5MF, ATP5PD, ATP5PF, B2M, BCL2A1, BEX3, BTF3, C1QA,
C1QB, C3AR1, CAPG, CCL2, CCL20, CCL3, CCL4, CCL5, CCNB2, CCNI, CCT2, CCT4, CD14, CD74, CDK2AP1, CDK4, CHCHD2, CHN1, CKS1B, CKS2, COL1A1, COL1A2, COL3A1, COL6A3, COX6A1,
COX7B, COXFA4, CREG1, CRISP3, CST1, CSTA, CSTB, CTSB, CTSD, CTSH, CTSK, CTSS, CXCL14, CXCL2, CXCL8, CYAT1, CYC1, CYCS, DBI, DSP, DYNLL1, EEF1A1, EFEMP1, EIF2S3, EIF3E,
EIF4A2, ENPP2, EPCAM, FABP6, FCGR3A, FN1, FTH1, FTH1P5, FTL, G0S2, GABARAP, GAPDH, GJA1, GPNMB, GPX1, GPX4, GRN, GSTO1, GZMK, H2AZ1, H2BC12, H3P6, HCAR3, HDAC2, HLA-A,
HLA-B, HLA-C, HLA-DPA1, HLA-DQA1, HLA-DRA, HLA-DRB4, HLA-DRB5, HMGB1, HMGB2, HMGN3, HNRNPA1P10, HSPB1, HSPD1, ICAM1, IER3, IFI27, IFI30, IFIT3, IGFBP2, IGFBP3, IGFBP7, IGHA2, IGHG2, IGHG3, IGHM,
IGHV1-69, IGHV3-23, IGHV3-48, IGHV4-31, IGK, IGKC, IGKV1-5, IGKV1OR2-108, IGKV4-1, IGL, IGLC7, IGLJ3, IGLL3P, IGLV1-40, IGLV1-44, IGLV2-11, IGLV2-23, IL1B, IL1RN, IRF6, ITGAV, ITM2B, IVNS1ABP, JCHAIN, KRT13,
KRT15, KRT19, KRT4, KRT5, LAPTM4B, LGALS1, LGALS3, LIMS1, LOC100133862, LOC652493, LOC728825, LUM, LYZ, MATR3, MDH1, MEST, MGP, MIF, MIR1244-3, MLIP, MMADHC, MMD, MMP1, MMP10, MMP9,
MRPL3, MYBPC1, NAP1L1, NDUFA1, NDUFS5, NFKBIA, NINJ1, NME1, NME1-NME2, NOTCH2NLA, NPC2, NPM1, NXN, ODC1, OLA1, PABPC3, PCLAF, PERP, PHB2, PI3, PIGR, PKM, PLAU, PLAUR, PLEK,
PLS3, PNRC1, POLR2J, POLR2J2, POSTN, PPA1, PPIA, PPIF, PPP1R15A, PRDX4, PSAP, PTGES3, PTGS2, PTMA, PTTG1, RAB13, RAC1, RAN, RCN2, REPIN1, RGS2, ROBO1, RPL10A, RPL13A, RPL13AP6,
RPL17, RPL18AP3, RPL23, RPL23A, RPL24, RPL27, RPL31, RPL35, RPL35A, RPL37, RPL4, RPL41, RPL6, RPL7, RPL7A, RPL9, RPLP0, RPLP0P6, RPLP1, RPS15A, RPS17, RPS18, RPS19, RPS23, RPS24,
RPS26, RPS27, RPS27L, RPS3, RPS3A, RPS4X, RPS7, RPS8, S100A2, S100A9, SELENOP, SERPINE2, SFN, SGK1, SH3BGRL, SLC25A3, SLC25A5, SLC25A6, SNRPD2, SNRPF, SOD1, SPARC, SPIB, SPINK5, SPP1,
SPRR1B, SPRR3, SRGN, SRP9, SSR4, STATH, SUMO2, TBCA, TGFBI, TNFAIP2, TNFAIP3, TNFAIP6, TREM1, TUBA1B, TUBA1C, TUBB, TYMS, TYROBP, UBA52, UBC, UQCRB, UQCRH, UQCRQ, VIM, VRK2,
YWHAQ, YWHAZ, ZWINT

Down-regulated or lower (297):
DMBT1, TENT5A, TYMP, MX1, ISG20, RNASET2, TFF1, CHI3L2, GCH1, RPS9, TMED3, DGKA, ANXA6, ARHGAP45, POU2AF1, PROM1, ARPC5L, KLF2, DDX60, KRT18, RPL13, FCGBP, TAP1, PRF1, HCLS1,
AQP3, RPL5, WDR82, ACTR3, RHOA, RPS16, CD7, CFL1, KRT6A, TRAC, CXCL11, LAP3, GSTK1, PIK3C2B, TMED10, LCK, PSMB10, STAP1, RPL11, PRH2, DDX5, CXCL10, TIMP1, HERC5, PLAC8,
MTCH1, SLC12A2, TCN1, LBH, PRDX1, TMSB4X, P2RX5, TNFSF10, ASS1, RPS20, HSPA5, ADH1B, RPSA, RABAC1, CA2, EHD4, IFI6, HLA-G, IRF8, AGR2, HNRNPK, DTX4, TFF3, PTPN6, STAG3,
MX2, CRELD2, CLDN10, EIF3CL, SLC26A2, CD63, ACTG1, TRBC1, ID1, ALDOA, LTF, PIM1, ADAR, OAS1, SIDT2, ACKR1, TAGLN, DENND2D, SRSF5, CCR7, SEPTIN9, QARS, CALR, TNFAIP8, EVL,
JAK1, CD79A, HSP90AB1, ARF4, PTGDS, TXNIP, SCGB1A1, APOL1, IFITM2, KCNN4, PSME2, RPS4Y1, CSK, RPL34, CLU, CCL14, SATB1, WARS1, IFI35, MS4A1, ARHGAP17, HLA-J, DAZAP2, DYNLT1, GIMAP4,
RPS6, C7, HERC6, TSC22D3, GOLM1, BASP1, S100A8, BTN3A2, PRB4, C1R, IFI44L, PRB3, CIB1, RPS14P3, CD53, GIMAP5, WFDC2, GNLY, P4HB, CR2, ISG15, IRF7, HBB, PSMB8, BIN2,
TMC6, OAS3, PLAAT4, ATF4, PIP, LCN2, LCP1, MUC5B, APOL3, CXCL9, SLC44A4, IDO1, HERPUD1, CRTC3, NMI, CCL21, SELL, PTPRCAP, GLYR1, TMA7, IFITM1, TUBB4B, CLIC1, TUBA1A, RETREG3,
CD48, IFI16, S100P, TMEM45A, SERPINA3, PSMB9, SERPINB3, CAPNS1, MSMB, SAA2, RPL18, STAT6, UBE2L6, NUCB1, IRF1, SHFL, S100A6, SAT1, GIMAP6, EEF1D, RTN4, HLA-DMB, HLA-E, SNHG32, RPL36AL,
UBA1, OPHN1, PRB1, PRR4, MNDA, MSN, CNDP2, PSME1, NDUFB1, FDFT1, IFIT1, TPT1, ARHGEF3, TCF7, PARP12, UGP2, ARHGDIB, CST3, PIK3CD, TUBA4A, CD69, TCIRG1, HSPA8, TAPBP, CAP1,
BANK1, MYD88, ATP2A3, TMEM59, TRIM22, TSPAN1, ANXA2, LTB, MAGED1, PHF11, CXCL13, RPL3, PDIA3, FCMR, GCNT3, AMY2B, CCND3, GDI2, RAC2, NOP53, TMEM131L, RPL32, EIF3D, DSTN, SERPINB9,
LPO, DDIT4, CFB, PLTP, PLA2G2A, PPP1CA, GBP1, NKX3-1, HIF1A, CORO1A, CD3D, SECTM1, CYTIP, LY6E, GNAS, HLA-DPB1, HYOU1, BPIFA1, C3, IL2RB, R3HDM4, HLA-DRB1, IER2, COX8A, S100A4,
SASH3, KARS1, UCP2, RPS29, CCL19, CD52, CD37, SLPI, XBP1, RPL21, GLUL, MGLL, IFITM3, PRR13, TSPAN8, C1S, BST2, MYL12B, PFN1, EEF2, CIRBP, NNMT

Gene set: nasopharynx carcinoma DOID-9261 human GSE13597 sample 613
Study: GSE13597
